# Circadian Cryptochrome Cry1 Rhythmically GSE144961 1

Organism: Homo sapiens
Source: Enrichr library RNAseq Automatic GEO Signatures Human
Set type: genes differentially expressed between conditions of a GEO RNA-seq study

Up-regulated or higher (249):
AADAT, ABCC4, ABCD1, ACER2, ACKR3, ACLY, ACP3, ACSS1, ADAMTS1, ADIPOR2, AGPAT5, AIDA, AKAP1, ALG5, AMACR, AP3D1, APLN, APP, ARHGAP11A, ARHGEF26, ATP2B1, ATP5MC1, AZGP1, B3GALT6, B4GALNT4,
BCHE, BICD1, BIRC5, BMP7, BMPR1B, BRI3BP, CA12, CALR, CAMK2N1, CAMKK1, CAMKK2, CANX, CBLN2, CCDC86, CCNG2, CDH3, CDK19, CERS4, CHPT1, CLDN3, CLDN4, CMTM4, CNKSR3, COLEC12, COLGALT1,
COQ8A, CPNE7, CYB561, CYP4F8, DCP2, DDX3Y, DGKH, DHRS13, DHRS7, DHX36, DNAJC1, DNAJC3, DSG2, DYNC2H1, E2F1, EIF1AY, ERVMER34-1, EXO1, FAF2, FAM174B, FAM8A1, FANCA, FANCD2, FAT1, FEN1,
FRAS1, GCNT1, GDF15, GDPD1, GEMIN4, GEMIN5, GGT1, GLB1L2, GPR158, GRIN3A, H2AC11, H2AC12, H2AC13, H2AC16, H2AJ, H2AX, HACL2, HMGN2P46, HSD17B12, HSP90AB1, HSPA1B, HSPH1, INSR, IPO5, JAG1,
KCNH8, KCNK5, KCNN2, KDM5D, KIFC1, KLHL21, KLK3, LCP1, LDLRAD3, LFNG, LMNB1, LPCAT1, LPL, LRBA, LRG1, LRIG1, LRP8, LRRC45, LRRN1, LUZP2, LY6E, MANEAL, MANF, MCM10, MCM2,
MCM3, MCM4, MCM5, MCTP2, MFSD12, MIA3, MIPEP, MME, MMP15, MMP16, MTARC1, MYBBP1A, MYC, NAP1L1, NCAM2, NCLN, NETO1, NIPAL3, NLE1, NME1, NOP56, NRP1, NUCB2, NUP210, NUP93,
NXF2B, ODC1, OTULINL, PCNA, PEG3, PFAS, PFKP, PHF12, PHLDA1, PIK3CD, PLCH1, PLPP1, PLPP2, PLXDC2, PPIB, PRDX4, PRKD1, PTDSS1, PTPRG, PTPRU, RAMP1, RBL1, RBL2, REPS2, RFC3,
RGS2, RNF43, ROBO1, RP1-34B20.21, RP11-1023L17.1, RPS4Y1, RRM2, RTN4RL1, RWDD2A, S1PR3, SACS, SEC11C, SERINC5, SESN3, SF3B3, SFTPA2, SFXN4, SHROOM3, SLC12A2, SLC19A1, SLC27A2, SLC2A12, SLC30A4, SLC30A6, SLC38A1,
SLC39A8, SLC44A4, SLC7A2, SLCO4A1, SMARCA2, SMC2, SPC24, SPON2, SSR1, ST3GAL1, SYNCRIP, SYT4, TACC1, TDRD9, TEX264, TFRC, THBS1, THEM6, TICRR, TJP1, TLCD1, TLCD3A, TM4SF1, TM9SF2, TMED3,
TMEM109, TMEM192, TMEM201, TMEM205, TMEM33, TMTC4, TNC, TNFRSF19, TOMM20, TPRN, TRIB2, TRPM8, TUSC3, TXLNGY, TXNDC15, TXNDC5, TXNRD2, UHRF1, USP9Y, UTRN, UTY, ZC3H12A, ZDHHC7, ZFY

Down-regulated or lower (250):
ABCC6, ACAA2, ACADL, ACOX2, ACSF2, ACSL3, ADAM9, ADD3, AGPAT4, AHNAK2, AKIRIN1, ALB, ALDH1A1, AOC1, ARHGAP1, ARHGAP28, ARHGEF2, ARNT, ARPC1B, ARPC5, ASNS, ATP1B1, BCAM, BCAT1, BRWD3,
BZW1, CAPN5, CARS1, CAST, CBL, CCDC186, CCDC88A, CDC14B, CDC42, CEP70, CHAC1, CHP1, CHRD, CHRNA2, CLIC4, CLNK, CMPK1, CNN2, CNTNAP3, COL26A1, CORO2A, CPS1, CREBRF, CROT, CRY2,
CTH, CTSO, DBI, DDIT4, DDX53, DPYSL5, DTWD2, EFNB3, ELAPOR2, ELL2, EPHA3, EPHB2, ESRRG, EXTL2, FAM110B, FBLN2, FEZ2, FLNA, FNBP1L, FYRD1, GALNT12, GARS1, GGPS1, GMNC, GNAQ,
GPC1, GPR37, GPX8, GRB10, GSTA1, GTPBP2, H1-0, HEBP2, HMGCL, HPGD, HSD17B11, ID1, ID2, ID3, IDH1, IFI6, IFRD1, IGSF3, IKZF2, ITGA1, ITGA5, ITM2C, JDP2, KANSL1L, KANSL3,
KCNJ3, KCNMA1, KDELR3, KDM7A, KIAA0040, KLHL28, KLHL5, KRAS, KREMEN1, LRP1, LRRC8D, MAGEA10, MAGEC2, MAGED2, MAN1A1, MARCHF5, MBNL3, MLLT3, MOCOS, MR1, MRAS, MTHFD2, MYL12A, MYL6, MYO1B,
MYO5B, NBEAL1, NEU3, NIBAN1, NMRK1, NREP, NRXN1, OBSCN, OPTN, OVGP1, P4HA2, PABPC1L, PARP8, PCDH20, PCK2, PDE4DIP, PELI2, PER2, PEX2, PGM1, PHLDB1, PHYKPL, PILRB, PLXNA3, PLXND1,
PNRC2, PPFIBP1, PPFIBP2, PRDX5, PRKCD, PRSS8, PSAT1, PSPH, PTK7, PTPN14, PTPRM, RAB3B, RALGPS2, RASSF2, RASSF4, RFX6, RGL3, RIMS1, RIMS3, RIT1, RNASEL, RND3, RNF11, RNF41, ROCK2,
RORB, RORC, RP11-382A20.3, RSRP1, RUFY3, SAMD8, SAMD9, SARS1, SAT1, SBF2, SDCBP, SEC22B, SEMA6A, SEPTIN10, SERPINB5, SGTB, SH3PXD2A, SLC17A5, SLC19A2, SLC1A4, SLC1A5, SLC25A24, SLC25A36, SLC31A1, SLC41A1,
SLC45A3, SLFN5, SLITRK6, SMIM14, SOCS2, SPIRE1, STAG3L5P, STARD4, STAT2, STK17B, SUSD2, TCAF1, TEP1, TES, TMEFF2, TMEM263, TMPRSS11E, TMPRSS13, TMSB10, TMTC2, TNFAIP8, TNFSF15, TOR1AIP2, TP53INP2, TRAK2,
TRANK1, TRGC1, TRGC2, TRIB3, TRIM36, TRIM56, TTC39B, TUBB3, TUBE1, TUFT1, UBA7, UBE2H, UGT2B11, VCX, VIM, WDFY1, WSB1, YAP1, YARS1, ZBTB41, ZKSCAN1, ZNF419, ZNF608, ZNG1E, ZNG1F

Study: GSE144961
